Organism: Homo sapiens
Source: Enrichr library Sciplex Drug Perturbation Signatures 2025
Set type: genes differentially expressed after treatment with a drug or compound
Resource: https://jaspar.elixir.no/

Up-regulated or higher (499):
SOS1, TSPAN15, PHF14, KNTC1, IGSF11, RPS16, LRPPRC, LIN54, PRC1, PPP2R2C, ANKLE2, EARS2, SRRM2, NUP214, PHTF2, PLEKHA6, HEATR6, RUVBL1, THOC2, ZCCHC7, PDPK1, GAPDH, NPAS2, CFDP1, UPF3A,
COL5A2, ABL1, SMYD4, CDK5RAP2, ALG8, SGMS2, MCM8, DIS3L, PKP4, UBXN4, CARS1, TESC, TMPRSS4, KRT18, POLA1, TYW1B, ERBIN, MAP3K20, CMIP, ANKH, ARHGAP11B, NUFIP2, NHSL1, FGD6, MARCHF7,
RPSA, PCCA, KRT7, MPG, TMCC1, MEIS2, CYRIB, ZYG11B, EDF1, PDE10A, RAI14, MTHFD1L, STK39, BRCA1, FANCM, KIF1B, CEMIP2, WDR59, UGGT1, KIF2A, RFT1, LAMP1, TARS2, PPP4R1, TPI1,
TUBA1B, KARS1, URI1, ADCY9, CD99L2, PPM1H, TRMU, SMG1, HNRNPUL1, NUP153, SMYD3, PRKCE, PKN2, KIF18A, ZMYND11, EREG, DIP2C, STRN, UBE2E1, TRAF3, NAA50, NUP54, ECT2, TOPBP1, S100A10,
ANXA4, DNM2, SLC6A6, STAU1, TSPAN14, GCFC2, BLTP3B, LCLAT1, XRCC2, TNFRSF1A, PTMA, PPM1B, SBF2, BRD7, KPNA3, POU2F1, STX2, MAU2, ABCC2, MMS22L, ANKRD26, SLC25A29, MAP2K5, PLEKHA8, PCBP2,
CMC1, PRMT3, DNMT3A, RNASEH1, DMXL2, AKT2, TGM2, ANKRD17, KANSL1, LRCH1, DCBLD2, GRB2, SMC3, MYBBP1A, PA2G4, RNGTT, DSPP, TRIP11, NPLOC4, KRT8, HERC2, AHNAK2, PDCD11, ARL6IP1, CHAF1A,
SLC12A2, CENPP, CKAP5, PCM1, FLNA, ACACA, SCFD2, TASOR, ARID2, KIF20B, ZNF526, RPL23A, TANGO6, ASAP1, KIF2C, RBMX, TRNP1, DTL, RPS6KC1, CPLX2, MELK, RPRD1A, TEX10, TMEM164, ARID1A,
PBX1, HSP90AB1, CEMIP, KPNA2, TRAM1, GPBP1, INO80, STK24, NEK1, PDXDC1, CEACAM6, NAMPT, PRICKLE2, BABAM2, SRPK1, AHCTF1, FBXW7, NDC1, GCLC, PRRC2B, MGA, RPS24, USP37, SPIDR, AKR1B10,
MPHOSPH9, RPL31, NOP2, HDAC4, NOTCH3, OAZ1, TXNRD1, TUBA1C, DDX50, IGF1R, RRP15, FBL, PSAT1, DKK1, EIF3B, TFDP2, QARS1, BLTP2, PRPF38B, HNRNPR, ATP10A, BTN3A3, R3HDM2, NXN, TFRC,
ZNF704, EIF2S3, EIF5AL1, FLNB, STAT6, BDP1, DHX8, PUS1, AP2A2, ATE1, PRKDC, TANC1, CHML, NOP56, HSPD1, MEGF9, ADAM17, PSMD1, NUTF2, KLHL5, ARL13B, AGO2, IMMP2L, IQCK, PACSIN2,
ANAPC7, FGF13, CHD1L, ECHS1, CMSS1, TPX2, HARS1, CLU, SNX5, RMDN1, NRAS, ABTB3, MZT2A, UBL4A, INTS7, DNMT1, MYO19, GINS1, SRRM1, CPPED1, COBL, ODF2, TSC22D2, DIAPH3, PKM,
KATNBL1, MORC4, TIMM23, ALDH3A1, PARD3, JMJD1C, UBE2R2, TSNARE1, NIPSNAP2, USP54, FIGN, PLXNA2, ABCC1, MECP2, CEP112, EVA1C, GNPDA1, POLN, RNF34, CEP128, DOCK5, MTCL2, MYEOV, MAML3, MCMBP,
MIMS1, FANCL, CDC25C, MYO9B, SH3D19, NIBAN2, UNC93B1, BSG, SETX, RAB18, CYP24A1, FUBP1, POLK, UBASH3B, MAP7, CTNNA1, EIF4G3, GALNT14, HSP90B1, FADS2, BRI3BP, ATAD2, MKKS, RUSC2, MSH3,
PRKRIP1, TBC1D5, RPL39, VPS13A, CASTOR2, NT5C3A, CEP192, VGLL4, KPNB1, CASK, TRIM28, TENM3, PVR, NEIL3, LAMA5, REV1, ZBTB20, METTL15, ASPH, HADHA, TEAD1, EPAS1, NRP1, TTC1, DENND5B,
FBXO28, PHF19, TPST1, MZT2B, ZNF367, VKORC1L1, SATB2, STRN3, ASPM, PARPBP, EIF2AK4, LAMB1, CENPF, PDAP1, CUL1, MICAL3, TUBGCP3, DNM1, STK38, CDC42SE2, SH3PXD2A, LPCAT3, KIF18B, LDHA, MED13L,
TBK1, TNRC6A, TNFRSF10A, ATP2B1, NR6A1, BCL7A, DZIP1, ELOVL5, CDC42EP4, TNPO3, RPL13A, PLCB4, GOLGA1, RPN2, BUB1B, GEMIN5, NEDD4, ESF1, HSPH1, B4GALT4, ABR, GALNT15, APLP1, ZNRF3, KMT2A,
ADD1, COX6A1, ALDH1A1, USP9Y, GCLM, CALM1, BRAF, AVEN, ITPR3, SFXN1, NEDD4L, TUT7, SLMAP, TBC1D8, HIPK2, NFIB, RPN1, CUEDC1, PDE4B, UBA2, PTPN9, MKI67, RAB2A, PIBF1, LARP4,
RAB40C, ZRANB3, USP1, METTL6, MYO1B, PDIA4, DHX29, ATG4B, WDPCP, NCOA3, FAF1, PPP2R5E, SET, SLC67A1, TOP2A, EIF5B, ENO1, NRCAM, HEATR1, DHX33, SART3, NCOA2, FANCC, SMOX, NOC2L,
RPS3, STK32B, MYOF, DNA2, AAAS, ADD3, RSF1, MLLT10, WWC1, INTS10, ACLY, CHD9, PSMC4, ERC1, DYNC1H1, LTAP1, HECW1, TASOR2, FAM193A, EIF4B, WDFY1, UTP4, SEMA3C, NUP210, CACNA2D1,
MYO1E, ALDH3A2, TMEM181, SACS, TTC7A, PCMT1, TLE1, PDZD8, PUM1, CAMK2D, PRAG1, XPO6, BPTF, CSTF3, VTA1, RHOBTB1, NHS, CCT6A, SOAT1, PLEC, NCAPD2, HUWE1, AP2B1, TBC1D22A

Down-regulated or lower (500):
IQGAP2, SPG7, SRSF4, CSDE1, TP63, ANXA11, PABPC1, LRMDA, LASP1, RBL1, GULP1, PLIN3, EZR, TP53, BIRC6, KCNT2, RIN2, CLPTM1, USP36, RAB1A, BTRC, NCOR1, SPATS2, NTN4, TFPI,
PRKCA, GATAD2A, ITSN2, FBXW11, CATSPERB, KLF12, FAM168B, FOXK2, TMEM245, XIAP, RNF19A, MRPL13, FRMD8, FOSL2, ZNF532, TANK, RAP1B, SVIL, GSPT1, LAMP2, ZDHHC20, ANAPC1, AKR1C2, MAP4K3, PUM2,
ZNF106, RNF213, R3HDM1, PPCDC, AUTS2, MACROH2A1, ITPRIPL2, SYNE2, SNX14, THRB, GLG1, ILRUN, GBE1, ZNF461, SPATA6L, SF3B1, DLGAP4, MKLN1, ARHGAP5, PDIA3, REV3L, SLC38A2, NHSL3, LUC7L3, PHLPP2,
SUPT16H, ZNF609, PDE4D, RPL23, RDH11, AK8, LUC7L, IQCB1, YAP1, ARID1B, GRAMD1A, SRGAP1, AKR1C3, CP, RPL11, SLC39A9, FBXO34, ARPC2, IGFBP4, OXSR1, INPP4B, LRP8, SMURF1, LMNA, PIGL,
TPM4, CAMK2N1, PAFAH1B1, PHLDB2, EXT1, TAOK1, KTN1, RAD9A, IFT88, PPP2R5C, NCOR2, MVP, ASCC3, AGO3, AFF4, HNRNPF, PPP6R3, MICU1, RPL15, MSI2, NR1D2, SMIM14, BFAR, TXLNG, FCHSD2,
FTL, DNAAF9, ATOSA, ELL2, HERC1, UBE2K, SCD, FAM161A, RNF13, PRPF8, PLS1, ARHGAP26, ANKRD44, ARFGEF1, MTUS1, USP9X, CNNM1, MAP3K2, CD55, TAF1, RHOA, NR4A2, CHN1, MORF4L1, PTBP3,
SHTN1, ROCK2, RNF43, NBEA, IL6ST, GPCPD1, CLIP4, MAP2K4, ZNF652, RPS29, SLC7A5, PATJ, BCL2L1, VPS13C, AVPI1, PTK2, HERPUD2, GPATCH8, RABEP1, AGFG1, RBFOX3, AKR1B1, FGA, MAP4, RPS5,
FNBP4, PCDHB16, MBTPS1, FAM222B, LGALS12, CD109, FLVCR1, PPP1R13B, ETF1, TM9SF3, TACC2, PTGR1, UGDH, RAB6A, CUX1, KANK1, RPS9, TAOK3, POLR1A, CEP95, TJP1, SDC1, ST6GAL2, USP40, ELK4,
ELF3, ZMAT4, ACTN4, RO60, VRK3, USP34, ZNF518A, MLXIP, PTPRK, USP53, ARSL, CUL3, IGFBP3, GOLM1, GTF2F1, CDK13, TACC1, NRIP1, BCAS1, AAGAB, ATP1B1, KIF21A, RBM39, AAK1, PIKFYVE,
AKAP10, SEMA3A, LONP2, ABCA3, CA12, RRP12, CLMN, DENND4C, FAF2, KYNU, ERRFI1, ARHGAP17, HNRNPC, LAMC1, PLD3, AKAP13, TM4SF20, PMEPA1, MYADM, CNNM2, DROSHA, EEA1, TBC1D16, CLIP2, CCND3,
TTC28, SLC7A11, SWAP70, AP1S3, LIPH, FGG, CNTNAP3B, COMMD1, MYO5C, NCOA1, EPC1, CCNI, JUP, TTC19, RAP1GAP2, RPS11, ATXN1, SPATS2L, ANK3, CACNA1D, LTBP1, MARK2, BAZ1B, TMC5, PAN3,
HIVEP1, CLDN2, RHPN2, PRSS23, ZFR, BMPR1B, PRPF40A, STAM2, CUL5, OSBPL10, AFF1, ARHGEF28, RABAC1, PPIB, MUSK, GPX2, HOMER2, CNTN1, SPECC1, HEATR5B, TFCP2, FN1, GMDS, MAPKAP1, GCNT3,
GPC6, HGD, DGKD, APP, HIP1, CBFA2T2, SETD5, AKR1C1, GGNBP2, MGRN1, CYP20A1, DST, PPARA, GPRC5A, WWOX, SCARA5, TLK2, ASH1L, MISP, ARL15, EPS8L2, HDLBP, SLC1A5, TNRC6B, ZSWIM6,
UACA, SUMF1, ITFG1, RC3H1, RPLP1, CTCF, WASHC4, FGB, WDR7, BLVRB, TRPC1, SEPTIN6, PER2, LPAR1, KDM6A, LMNB2, TOR1AIP2, PTGS2, EPB41, ZNF398, DNAJC10, NR3C1, FASN, LARGE1, VPS72,
PAWR, CTSD, KIF16B, EIF2AK1, METTL16, TM4SF1, CDK19, RPL28, ANKFY1, VPS54, PPP1R12B, DIAPH1, HM13, QRICH1, TPM1, LPGAT1, PLA2G4A, TRA2A, CDKAL1, NBAS, PIP5K1A, UBC, UBR4, ACTN1, RPS6,
ANTXR1, NPC1, STAT3, S100A6, SLC20A2, PLPP1, THSD7A, SND1, ARFGEF2, CREB3L2, BCAS3, PLCB1, KIAA1958, RTN4, HIF1A, MUC5B, ABCC3, SYNCRIP, TMED9, CPSF3, LMAN2, STX8, UBE2H, AGR2, LRRFIP2,
CAPN2, TOM1L2, COBLL1, SQSTM1, EFNA5, MDM2, NRG1, FHIT, PAQR5, RHOT1, PAPSS2, FBN2, TNFRSF10B, SLC22A3, CDC42BPB, WNK1, FMNL2, MYO5A, PRKD2, LRBA, MCU, TUT4, SNRPB, PTEN, SMAD2,
ERC2, ATXN2, BNIP2, RPS8, MAP1B, TMEM156, FAM107B, LTBR, ABCC4, SYNJ2, LOC112694756, LIMCH1, CTDSPL, RPRD2, DENND4A, NCKAP5, MLPH, RPL4, MORF4L2, NLK, LRP10, SLC25A2, AKAP12, GLS2, MAGI2,
LITAF, SYNGR2, UBR3, ATXN3, FBXL17, EPS8, PACS1, RICTOR, SNRNP200, OPHN1, KAT6A, NBEAL1, PCED1B, RIOK3, KDM5B, GAREM1, ATN1, ARF4, WDR44, ARHGAP32, GSR, HSPG2, ZNF638, NFE2L2, TNRC18,
UNK, TLK1, CREM, AUH, EML4, ARHGEF12, ANAPC5, CLINT1, FNDC3B, GOLPH3, CYSTM1, SPAG9, ZNF146, GPRIN3, PSME4, SPPL2A, ARHGAP24, PRPF3, SRPK2, SASH1, AKT3, ETV6, SEC13, TP53BP1, RAB7A

Gene list: A549 REGORAFENIB 100NM 24H
